Set: Lisinopril-2000 mg/kg in CMC-Rat-Kidney-3d
Species: Rattus norvegicus
Database: Enrichr library DrugMatrix
Set type: genes differentially expressed in rat or human cells and tissues after a compound
Resource: https://ntp.niehs.nih.gov/drugmatrix/

Up-regulated or higher (299):
Ugdh, Pawr, F3, Hadhb, Cmbl, Slc3a1, Etf1, Depp1, Impact, Amacr, Gda, Ppp1cb, Ube2b, Hadh, Slc22a18, Lyz2, Ces1c, Pdzk1ip1, Ren, Rpl39, Gadd45a, Slc30a9, Gdi2, Rps20, Irak2,
Hspa5, G0s2, Smco4, Ywhah, Comt, Eci3, Uso1, Osgin1, Sik1, Rbbp7, Chac1, Hspe1, Lamp1, Dnajb9, Cth, Higd2a, Sorbs1, Atp5mc1, Ccn2, Anxa1, Dlg1, Txndc15, Slc22a1, Ndel1, Tarbp2,
Per1, Xpo1, Agxt2, Glyatl2, Acadl, Tsc22d1, Fbxw5, Dusp8, Eif5, Decr1, Zfp36l1, Dstn, Serp1, Rhoc, Rbm39, Fbxo9, Rpsa, Fth1, Cela1, Mtmr6, Ier2, Cndp1, Sod1, Spag9, Prkra,
Vps51, Klf6, Cpeb4, Gchfr, Rpl10, Zfp354a, Srsf5, Vmp1, Zfp638, Slc20a1, Dio1, Trim35, Abcb6, Tpt1, Mcl1, Gsta2, Gsta3, Gpm6a, Fam107b, Acox1, Dusp3, Cycs, Ppm1b, Cyp2e1, Mapk6,
Ifrd1, Cebpd, Tmem252, Tagln2, Sat2, Dusp7, Ppp2ca, Rps11, Exosc5, Ets2, Slc25a25, Bsg, Spp2, Rps17, Slc37a4, Cxcl12, Gnpnat1, Eps8, Cdk1, LOC302085, Slco1a1, Cbfb, Jun, Selenbp1, Atf3,
Khk, Hdip1, Dhtkd1, Junb, Gk, Ehhadh, Snx6, Slc22a12, Cfl1, Kat5, Trib1, Scoc, Zfp36l2, LOC120101643, Akt2, Cox7b, Slc39a8, Plac8, Rnf5, Ankrd37, Tgif1, Mpc1, Sertad1, Sccpdh, Clk4,
Atp5f1d, Hikeshi, Btg2, Ctsf, Pgrmc1, G6pc1, Psph, Fbp1, Inmt, Nfe2l2, Gemin6, Glod5, Cpq, Nit2, Hspa8, Kgd4, Ripk4, Pbld1, Pnrc1, Egr2, Egr1, Tmed2, Slc27a2, Atp5mc2, RGD1564906,
Rbp1, Sephs2, Rin2, Rbis, Sft2d1, Zfp36, Nr1h4, Rab5if, Atp6v0e2, Akr1a1, Cxcl10, Folr1, Cubn, Srxn1, Sdcbp, Psmb7, Stradb, Tsc22d3, LOC685548, Tmem223, Ndrg1, Tnfrsf12a, Ppcs, Slc38a2, Slc25a33,
Ppfibp1, Nat8f3, Etnk1, Ifngr1, Ethe1, Npm1, Tbce, Rida, Retreg1, Klk1b3, Igfbp3, Cstb, Csrp1, Vegfa, Arl6ip5, Slc2a2, Thnsl2, Vps29, Gnmt, Ninj1, Crem, Rassf1, Rpl6, Rims2, Ptcd3,
Popdc2, Picalm, Pck1, Uqcrc2, Sephs1, Chka, P4hb, Plat, Tns1, Lcp1, Cltrn, Arf4, Fat1, Jmjd1c, Trir, Tnfsf12, Sod2, Gatm, Cert1, Timm13, Csnk1d, Acsm2, Wbp2, Usp40, Grhpr,
Adtrp, Cops4, Ammecr1l, Itprid2, Dram2, Enpep, Acaa2, Auh, Fos, Dnaja2, Plpp2, Lmcd1, Nlgn2, Adora3, Ccnl1, Acta2, Herpud1, Ogfrl1, Cryab, Hipk1, Ephx1, Mrps23, Srsf11, Htra1, Pcbp1,
Ubl3, Skic8, Fgf9, C5h1orf210, Inhbe, Prdx1, Tmlhe, Dohh, Ctsl, Pef1, Dusp5, Pah, Klf4, Eif4a1, Ahcy, Slc3a2, Plpbp, Adamts1, Bex3, Ndufb8, Slc6a8, Atosa, Acadm, Dusp11

Down-regulated or lower (301):
Dhrs11, Mdh1, RT1-Da, C1qbp, Gabarap, Coa5, Selenop, Lrpap1, Akr1b1, Lrp2, Cnpy3, Etfb, Spcs3, Gc, Gpx3, Mesd, Pacc1, Nme2, Tmem147, Dst, Fmc1, Atp6v0b, Hmgn3, Atp1b1, Selenof,
Dao, Hmgb2, Dcn, Ugp2, Acadvl, Pttg1ip, Ndfip1, UGT1A6, Hk1, Atp5f1c, Ppp1r1b, Umod, Ldha, Apoo, Vdac2, Clpx, Ndufv2, Txnip, Nnt, Abhd14b, Uqcrh, Cyb5a, Atp6v1a, Gstp1, Prph,
Cd74, Sert1, Casr, Rab29, Atp5pb, Ak4, Ppp2cb, Ldhb, Mrps16, Uap1l1, Psma6, RGD1565157, Bach1, Rpl10a, Rpl29, Rbm10, Pcolce, Abcb10, Pgam1, Chpt1, Ptpa, Pip4k2c, Nudt7, Snw1, Mgst1,
Cbx6, Tubb5, Ndufa3, Anxa5, Zfand6, Timm8a1, Defb1, C13h1orf115, Stt3b, Rps6, Mrps7, Rbpms2, Atp1b3, Ube2z, Pmpca, Ddit4l, Ccdc47, Psma2, Agpat1, Gtf2h5, Ppp1r1a, Ndufa10l1, Hao2, Tmem50a, Swi5,
Hnrnpm, Anp32e, LOC100910973, Dhrs1, Clcnka, Mrfap1, Cryz, C13h1orf116, Srrm2, Crtap, Gbe1, Emc2, Cisd1, Fh, Nedd8, Ndufb5, Echdc1, Id2, Lage3, Lypla2, St3gal6, Tln1, Arl2bp, Slc17a5, Plbd2,
Cops9, Cpne3, Pkig, Mdh2, Sumo3, Cox18, Ndufb10, Atp6v1h, Mpnd, Fam20c, Ndufa5, Isyna1, Psmg1, Clp1, Tceal9, Mcee, Calm2, Tcp1, Cox5a, Kiaa1191, Snx3, Mrpl28, Btbd2, LOC103690178, Rps19,
Rpl32, Rpl21, Entpd4, Rps8, RGD1561181, Ndufb7, Plau, Acss2, Dgkg, Atp5po, Ybx1, Atp5f1a, Tff3, Atp5mc3, Ldhd, Smpd1, Atp6ap2, Use1, Ip6k1, Hmgn1, Banf1, Ptpn11, Vdac3, Dalrd3, Psma4,
Amfr, Slc22a2, Pyroxd2, Flna, Ewsr1, Sparc, Tram1, Psmd13, Slc25a3, Cdc42, Anapc5, Calm3, Bri3, Usp5, Npc2, Lad1, Tmed7, Egln1, Tmbim6, Hmga2, Rap1gap, Glul, S100a1, Prdx2, Mrps5,
Fahd1, Pmvk, Odc1, Taldo1, Galnt2, Espn, Wls, Ggh, Eef1g, Mrps35, Manbal, Bckdhb, Septin4, Slc4a4, Bkgd, Ddx6, Dpp4, Fxyd2, Cox14, Gss, Tacr1, Dynll1, Hsbp1, Sub1, Ephx2,
Acy1, Thap4, Anpep, Slc25a10, Msl2, Tmem167b, Tmem183a, Coq7, Calb1, Cxxc5, Pitpnb, Gldc, Bckdk, Pnp, Eef1b2, Cotl1, Cavin3, Tmem256, Cisd3, Psmb3, Samm50, Upb1, Fuca1, Gnb1, Maf,
Tgoln2, Mrpl17, Rnpep, Smad5, Tprg1l, Hbs1l, Fads1, Mif, Sdhb, Apoe, Stx7, Timm10b, Fhl2, Mrpl27, Gclc, Mgat3, Igfbp5, Ndufaf8, Micos10, Copz1, Rbbp6, Xpo7, Mal2, Mrps12, Jade1,
Tmem50b, Spp1, Txn1, Nedd4, Cd63, Pts, Manba, Immt, Ndufb11, Coprs, Wdr13, Sostdc1, Btf3, Larp4b, Arl15, Anp32a, Rnf7, Wfdc2, Stmn1, Degs1, Nit1, Rtl8a, Itm2c, Rpl12, Ibsp,
Epcam
